SEC14L2
Homo sapiens, CM4AI KOLF21J CRISPRi Gene Perturbation Atlas, Harmonizome

Up-regulated genes (186):
NAA11, VSX1, UBE2QL1, GSTA1, GDF6, ENTPD8, BDKRB1, BTNL3, NOTUM, GPSM1, GLOD5, CD5, MSLN, CHRNA1, NNMT, KLK14, OIT3, C17orf114, RTP3, BMP5, CIBAR2, CPHXL2, SERPINA10, DDX53, CD93,
GNG13, HRH4, RDH8, HGD, FOXI2, CDKN2A, KLF4, CCNI2, RNF222, GRIN1, DERPC, GGA1, BDKRB2, GSTT4, ZSWIM2, YPEL4, VENTX, GOLGA8R, SPR, PPP4R2, TSHR, ABCD2, GFI1B, SPATA25, TAF9B,
GJD2, SHOX2, GFRA3, STAB1, ERFE, RAB25, CPB2, THBD, WASF3, NCBP2L, SELPLG, CGB7, PRM3, TRO, ALDH3A1, NUTM2A, OR8D4, CFHR3, RAB28, CD3D, TM9SF3, GCNT7, IL9R, FHL5, VAX2,
COXFA4L3, DMD, LRRC15, UBR7, SKOR1, RTL9, ELOVL7, GCSAM, COL18A1, TEX46, LARGE2, MAP1A, SPDYE6, MXRA5, OSTC, RBM24, ZDHHC17, AMER2, ERAS, TPPP, FHIT, ALDH3B2, ADAM18, FXYD3, DMBX1,
APOF, KRABD1, PNMA8B, C10orf67, KLLN, SLC52A1, SPATA3, CD28, FCAR, WFDC11, CLDN14, RHOJ, PARP3, UGT1A8, TRPV5, DYNLRB2, BRINP3, SPEM2, SLAMF7, PTPRB, PTPN7, CNTFR, CD6, C4B, C20orf203,
NXPE1, PNMA6F, LILRB5, HRH1, ISM2, IQCN, CIROZ, NFILZ, A3GALT2, RNF224, AKR1B15, CNTF, GH1, NACA2, HHLA2, GJC2, SOAT2, GAD2, AGTR1, TIPARP, NR1H4, C1D, FOLR3, IGFBP4, GLYATL3,
TREH, PNPLA1, CTSO, SLC36A3, ZNF155, GALR2, CHRM1, TRABD2B, PCOLCE, CSF2RB, CHRND, HSPB2, LDHC, DRD1, AP5S1, SIX2, HEATR9, TAS2R19, MEIOB, DCLK2, TSPAN16, MEP1B, IL2RA, HKDC1, PPDPFL,
RTN4RL1, HIVEP3, ARL13A, GOLGA6L4, PRSS21, TPSD1, CHRNG, EMCN, ACSBG2, CROCC2, COPZ2
